Gene list: LJP005 MCF10A 24H-WH-4-025-10
Species: Homo sapiens
Database: Enrichr library LINCS L1000 Chem Pert
Set type: genes differentially expressed after treatment with a drug or compound
Resource: https://clue.io/

Up-regulated or higher (107):
- LDLR (low density lipoprotein receptor)
- SERPINB3 (serpin family B member 3)
- CAPG (capping actin protein, gelsolin like)
- INSIG1 (insulin induced gene 1)
- SCPEP1 (serine carboxypeptidase 1)
- NUPR1 (nuclear protein 1, transcriptional regulator)
- SQLE (squalene epoxidase)
- IFIT1 (interferon induced protein with tetratricopeptide repeats 1)
- GATA3 (GATA binding protein 3)
- CXCR4 (C-X-C motif chemokine receptor 4)
- P4HTM (prolyl 4-hydroxylase, transmembrane)
- SCD (stearoyl-CoA desaturase)
- ADGRG1 (adhesion G protein-coupled receptor G1)
- HOOK2 (hook microtubule tethering protein 2)
- SLC1A1 (solute carrier family 1 member 1)
- LGALS3BP (galectin 3 binding protein)
- ASS1 (argininosuccinate synthase 1)
- LUM (lumican)
- ISG15 (ISG15 ubiquitin like modifier)
- CTSK (cathepsin K)
- ANXA4 (annexin A4)
- GLRX (glutaredoxin)
- AKR1B10 (aldo-keto reductase family 1 member B10)
- KRT19 (keratin 19)
- HMGCR (3-hydroxy-3-methylglutaryl-CoA reductase)
- MMP7 (matrix metallopeptidase 7)
- CLDN3 (claudin 3)
- CFB (complement factor B)
- SC5D (sterol-C5-desaturase)
- TXNIP (thioredoxin interacting protein)
- PYCARD (PYD and CARD domain containing)
- KLHL24 (kelch like family member 24)
- IDH1 (isocitrate dehydrogenase (NADP(+)) 1)
- MXI1 (MAX interactor 1, dimerization protein)
- MEIS1 (Meis homeobox 1)
- DCN (decorin)
- SPINT1 (serine peptidase inhibitor, Kunitz type 1)
- SQSTM1 (sequestosome 1)
- RARRES1 (retinoic acid receptor responder 1)
- WFDC2 (WAP four-disulfide core domain 2)
- G6PD (glucose-6-phosphate dehydrogenase)
- EBP (EBP cholestenol delta-isomerase)
- KRT18 (keratin 18)
- FADS1 (fatty acid desaturase 1)
- TRIM29 (tripartite motif containing 29)
- AHNAK (AHNAK nucleoprotein)
- SCNN1A (sodium channel epithelial 1 subunit alpha)
- PRAF2 (PRA1 domain family member 2)
- TFAP2B (transcription factor AP-2 beta)
- VCAN (versican)
- ALDOC (aldolase, fructose-bisphosphate C)
- DHCR7 (7-dehydrocholesterol reductase)
- SREBF2 (sterol regulatory element binding transcription factor 2)
- MSMO1 (methylsterol monooxygenase 1)
- FADS2 (fatty acid desaturase 2)
- PRUNE2 (prune homolog 2 with BCH domain)
- CADPS2 (calcium dependent secretion activator 2)
- CLDN7 (claudin 7)
- DHCR24 (24-dehydrocholesterol reductase)
- SH3YL1 (SH3 and SYLF domain containing 1)
- ORAI3 (ORAI calcium release-activated calcium modulator 3)
- FDFT1 (farnesyl-diphosphate farnesyltransferase 1)
- BHLHE41 (basic helix-loop-helix family member e41)
- IDI1 (isopentenyl-diphosphate delta isomerase 1)
- S100A4 (S100 calcium binding protein A4)
- TSC22D3 (TSC22 domain family member 3)
- ERBB4 (erb-b2 receptor tyrosine kinase 4)
- NHERF1 (NHERF family PDZ scaffold protein 1)
- NEAT1 (nuclear paraspeckle assembly transcript 1)
- AACS (acetoacetyl-CoA synthetase)
- PRR15L (proline rich 15 like)
- MYH11 (myosin heavy chain 11)
- METRN (meteorin, glial cell differentiation regulator)
- IFITM1 (interferon induced transmembrane protein 1)
- HMGCS1 (3-hydroxy-3-methylglutaryl-CoA synthase 1)
- PDZK1IP1 (PDZK1 interacting protein 1)
- BCL6 (BCL6 transcription repressor)
- PIK3R1 (phosphoinositide-3-kinase regulatory subunit 1)
- MUC1 (mucin 1, cell surface associated)
- CYP51A1 (cytochrome P450 family 51 subfamily A member 1)
- GLS (glutaminase)
- QPRT (quinolinate phosphoribosyltransferase)
- RGS2 (regulator of G protein signaling 2)
- IFI6 (interferon alpha inducible protein 6)
- IGFBP6 (insulin like growth factor binding protein 6)
- DSP (desmoplakin)
- GUSBP3 (GUSB pseudogene 3)
- SULT1A1 (sulfotransferase family 1A member 1)
- ACAT2 (acetyl-CoA acetyltransferase 2)
- PDCD4 (programmed cell death 4)
- CTSD (cathepsin D)
- LSS (lanosterol synthase)
- EFNA1 (ephrin A1)
- GOLGA8H (golgin A8 family member H)
- RBM47 (RNA binding motif protein 47)
- VAT1 (vesicle amine transport 1)
- ELOVL6 (ELOVL fatty acid elongase 6)
- H2AC6 (H2A clustered histone 6)
- TNFSF10 (TNF superfamily member 10)
- SLC67A1 (solute carrier family 67 member 1)
- ZNF91 (zinc finger protein 91)
- AQP3 (aquaporin 3 (Gill blood group))
- PPL (periplakin)
- S100A7 (S100 calcium binding protein A7)
- TSKU (tsukushi, small leucine rich proteoglycan)
- SYNE2 (spectrin repeat containing nuclear envelope protein 2)
- FDPS (farnesyl diphosphate synthase)

Down-regulated or lower (56):
ADM ADRB2 AKAP12 ASNS ATP1B1 AXL BTG3 CAV1 CCN1 CDC25A CENPN CSE1L CSRP2 CXCL3 DKK1 DLC1 DLX2 DUSP6 EGR1 EGR3 EIF5 EPB41L2 EREG FKBP11 FOSL1
FOXD1 GALNT1 GBP1 GGH GINS2 GLIPR1 HMGA2 IGFBP3 ITGA6 KLHL7 LOXL2 LPAR1 LPL MCM10 ODC1 PLOD2 PMAIP1 POLE2 PTX3 RCAN1 RUBCNL SERPINA3 SERPINE1 SPRY2 TCL1A
TF TGFBI THBS1 TMEM158 UAP1 VRK2
